# ERK5-IN-2_SNU-423

Organism: Homo sapiens
Source: Harmonizome dataset Tahoe Therapeutics Tahoe 100M Perturbation Atlas
Set type: drug perturbation
Association: gene-drug perturbation associations by differential expression of gene following drug perturbation
Measurement: gene expression by RNA-seq

ERK5-IN-2 perturbation in SNU-423 cell line (Tahoe Therapeutics)

Increased expression (100):
- SOD2 (superoxide dismutase 2)
- EEF2 (eukaryotic translation elongation factor 2)
- MYH9 (myosin heavy chain 9)
- HSP90AB1 (heat shock protein 90 alpha family class B member 1)
- TRIO (trio Rho guanine nucleotide exchange factor)
- LDHA (lactate dehydrogenase A)
- SPTBN1 (spectrin beta, non-erythrocytic 1)
- PGK1 (phosphoglycerate kinase 1)
- FLNA (filamin A)
- NAV2 (neuron navigator 2)
- ANXA2 (annexin A2)
- HIVEP2 (HIVEP zinc finger 2)
- FNIP1 (folliculin interacting protein 1)
- HSP90B1 (heat shock protein 90 beta family member 1)
- HDAC9 (histone deacetylase 9)
- PHF3 (PHD finger protein 3)
- FN1 (fibronectin 1)
- ZSWIM6 (zinc finger SWIM-type containing 6)
- EEF1A1 (eukaryotic translation elongation factor 1 alpha 1)
- MYOF (myoferlin)
- GOLGB1 (golgin B1)
- HUWE1 (HECT, UBA and WWE domain containing E3 ubiquitin protein ligase 1)
- ADM (adrenomedullin)
- IGFN1 (immunoglobulin like and fibronectin type III domain containing 1)
- ZMIZ1 (zinc finger MIZ-type containing 1)
- APP (amyloid beta precursor protein)
- NPM1 (nucleophosmin 1)
- PDE10A (phosphodiesterase 10A)
- SPAG9 (sperm associated antigen 9)
- PRELID2 (PRELI domain containing 2)
- PPP1R15A (protein phosphatase 1 regulatory subunit 15A)
- KYNU (kynureninase)
- SQSTM1 (sequestosome 1)
- NEDD4L (NEDD4 like E3 ubiquitin protein ligase)
- CALR (calreticulin)
- OGA (O-GlcNAcase)
- ENO1 (enolase 1)
- HSP90AA1 (heat shock protein 90 alpha family class A member 1)
- USP9X (ubiquitin specific peptidase 9 X-linked)
- VCL (vinculin)
- DST (dystonin)
- BNIP3 (BCL2 interacting protein 3)
- RPS3 (ribosomal protein S3)
- INTS6 (integrator complex subunit 6)
- MORF4L2 (mortality factor 4 like 2)
- DSCAM (DS cell adhesion molecule)
- GBE1 (1,4-alpha-glucan branching enzyme 1)
- EEF1G (eukaryotic translation elongation factor 1 gamma)
- TPT1 (tumor protein, translationally-controlled 1)
- RAB7A (RAB7A, member RAS oncogene family)
- SRRM2 (serine/arginine repetitive matrix 2)
- KCNMA1 (potassium calcium-activated channel subfamily M alpha 1)
- SPTAN1 (spectrin alpha, non-erythrocytic 1)
- MLPH (melanophilin)
- ABL2 (ABL proto-oncogene 2, non-receptor tyrosine kinase)
- AKAP9 (A-kinase anchoring protein 9)
- RB1CC1 (RB1 inducible coiled-coil 1)
- RND3 (Rho family GTPase 3)
- DUSP10 (dual specificity phosphatase 10)
- HNRNPA2B1 (heterogeneous nuclear ribonucleoprotein A2/B1)
- SFTPA2 (surfactant protein A2)
- LAMP2 (lysosome associated membrane protein 2)
- NAP1L1 (nucleosome assembly protein 1 like 1)
- IGF2R (insulin like growth factor 2 receptor)
- COL4A2 (collagen type IV alpha 2 chain)
- TNFAIP3 (TNF alpha induced protein 3)
- HELZ (helicase with zinc finger)
- HNRNPA1 (heterogeneous nuclear ribonucleoprotein A1)
- ASPH (aspartate beta-hydroxylase)
- VEGFA (vascular endothelial growth factor A)
- EIF4B (eukaryotic translation initiation factor 4B)
- GOLGA4 (golgin A4)
- RPL13A (ribosomal protein L13a)
- MXI1 (MAX interactor 1, dimerization protein)
- DYNC1H1 (dynein cytoplasmic 1 heavy chain 1)
- CANX (calnexin)
- APLP2 (amyloid beta precursor like protein 2)
- CTSB (cathepsin B)
- KDM3A (lysine demethylase 3A)
- EIF3A (eukaryotic translation initiation factor 3 subunit A)
- TMSB4X (thymosin beta 4 X-linked)
- HSPA8 (heat shock protein family A (Hsp70) member 8)
- OPTN (optineurin)
- SMG1 (SMG1 nonsense mediated mRNA decay associated PI3K related kinase)
- AHR (aryl hydrocarbon receptor)
- FLOT1 (flotillin 1)
- ARRDC3 (arrestin domain containing 3)
- SF3B1 (splicing factor 3b subunit 1)
- MKI67 (marker of proliferation Ki-67)
- EPAS1 (endothelial PAS domain protein 1)
- HNRNPH1 (heterogeneous nuclear ribonucleoprotein H1)
- RPS12 (ribosomal protein S12)
- PRRC2C (proline rich coiled-coil 2C)
- MBNL1 (muscleblind like splicing regulator 1)
- LAMC1 (laminin subunit gamma 1)
- BNIP3L (BCL2 interacting protein 3 like)
- RHOBTB3 (Rho related BTB domain containing 3)
- CLTC (clathrin heavy chain)
- JMJD1C (jumonji domain containing 1C)
- CEP250 (centrosomal protein 250)

Decreased expression (100):
- MARCKS (myristoylated alanine rich protein kinase C substrate)
- IGFBP3 (insulin like growth factor binding protein 3)
- VIM (vimentin)
- AKAP12 (A-kinase anchoring protein 12)
- TMSB10 (thymosin beta 10)
- GLIS3 (GLIS family zinc finger 3)
- HLA-B (major histocompatibility complex, class I, B)
- NAMPT (nicotinamide phosphoribosyltransferase)
- PAPPA (pappalysin 1)
- ZMYND8 (zinc finger MYND-type containing 8)
- ABCA1 (ATP binding cassette subfamily A member 1)
- IQCJ-SCHIP1 (IQCJ-SCHIP1 readthrough)
- GAPDH (glyceraldehyde-3-phosphate dehydrogenase)
- FTL (ferritin light chain)
- CLMP (CXADR like cell adhesion molecule)
- IFI6 (interferon alpha inducible protein 6)
- CD44 (CD44 molecule (IN blood group))
- EFNA5 (ephrin A5)
- MT2A (metallothionein 2A)
- RAI14 (retinoic acid induced 14)
- TPM4 (tropomyosin 4)
- HLA-A (major histocompatibility complex, class I, A)
- ADAM12 (ADAM metallopeptidase domain 12)
- SCD (stearoyl-CoA desaturase)
- SERPINE1 (serpin family E member 1)
- S100A9 (S100 calcium binding protein A9)
- IMMP2L (inner mitochondrial membrane peptidase subunit 2)
- RPL35A (ribosomal protein L35a)
- IFITM1 (interferon induced transmembrane protein 1)
- AGAP1 (ArfGAP with GTPase domain, ankyrin repeat and PH domain 1)
- TANC2 (tetratricopeptide repeat, ankyrin repeat and coiled-coil containing 2)
- HMGA2 (high mobility group AT-hook 2)
- C3 (complement C3)
- PTPN12 (protein tyrosine phosphatase non-receptor type 12)
- ISG15 (ISG15 ubiquitin like modifier)
- IFITM3 (interferon induced transmembrane protein 3)
- P4HB (prolyl 4-hydroxylase subunit beta)
- PITPNC1 (phosphatidylinositol transfer protein cytoplasmic 1)
- NAV1 (neuron navigator 1)
- MT1X (metallothionein 1X)
- ARID1B (AT-rich interaction domain 1B)
- SOX5 (SRY-box transcription factor 5)
- NRP1 (neuropilin 1)
- CASK (calcium/calmodulin dependent serine protein kinase)
- RPS19 (ribosomal protein S19)
- TPM1 (tropomyosin 1)
- DLG1 (discs large MAGUK scaffold protein 1)
- ZCCHC7 (zinc finger CCHC-type containing 7)
- RPS21 (ribosomal protein S21)
- EGR1 (early growth response 1)
- RTN4 (reticulon 4)
- MAML2 (mastermind like transcriptional coactivator 2)
- HMGA1 (high mobility group AT-hook 1)
- ITGB3 (integrin subunit beta 3)
- BMPR2 (bone morphogenetic protein receptor type 2)
- LGALS3BP (galectin 3 binding protein)
- PHLDA1 (pleckstrin homology like domain family A member 1)
- MAGI2 (membrane associated guanylate kinase, WW and PDZ domain containing 2)
- CAMK1D (calcium/calmodulin dependent protein kinase ID)
- SAMD3 (sterile alpha motif domain containing 3)
- FRMD4A (FERM domain containing 4A)
- SLC38A1 (solute carrier family 38 member 1)
- PTMA (prothymosin alpha)
- S100A6 (S100 calcium binding protein A6)
- RRBP1 (ribosome binding protein 1)
- IER2 (immediate early response 2)
- SOX4 (SRY-box transcription factor 4)
- IL1RAPL1 (interleukin 1 receptor accessory protein like 1)
- ARPC2 (actin related protein 2/3 complex subunit 2)
- RPL36 (ribosomal protein L36)
- PTBP3 (polypyrimidine tract binding protein 3)
- P4HA2 (prolyl 4-hydroxylase subunit alpha 2)
- RPLP1 (ribosomal protein lateral stalk subunit P1)
- RIGI (RNA sensor RIG-I)
- FOSL1 (FOS like 1, AP-1 transcription factor subunit)
- SLC22A4 (solute carrier family 22 member 4)
- NRN1 (neuritin 1)
- IFIT2 (interferon induced protein with tetratricopeptide repeats 2)
- CUX1 (cut like homeobox 1)
- BNC2 (basonuclin zinc finger protein 2)
- INHBA (inhibin subunit beta A)
- KHDRBS1 (KH RNA binding domain containing, signal transduction associated 1)
- ARF4 (ARF GTPase 4)
- TMEM41B (transmembrane protein 41B)
- RBPJ (recombination signal binding protein for immunoglobulin kappa J region)
- MAP4 (microtubule associated protein 4)
- PFN1 (profilin 1)
- FBXO11 (F-box protein 11)
- ASTN2 (astrotactin 2)
- SEMA5A (semaphorin 5A)
- ATP13A3 (ATPase 13A3)
- XIAP (X-linked inhibitor of apoptosis)
- CDCP1 (CUB domain containing protein 1)
- MAP3K5 (mitogen-activated protein kinase kinase kinase 5)
- RGS17 (regulator of G protein signaling 17)
- KRT19 (keratin 19)
- ABTB3 (ankyrin repeat and BTB domain containing 3)
- UBE2E2 (ubiquitin conjugating enzyme E2 E2)
- RPS6 (ribosomal protein S6)
- COL1A1 (collagen type I alpha 1 chain)
